# CPC018 SKB 24H-imd 0354-10.0

Organism: Homo sapiens
Source: Enrichr library LINCS L1000 Chem Pert
Set type: genes differentially expressed after treatment with a drug or compound
Resource: https://clue.io/

Up-regulated or higher (84):
- ABAT (4-aminobutyrate aminotransferase)
- ABCA1 (ATP binding cassette subfamily A member 1)
- ADAM22 (ADAM metallopeptidase domain 22)
- ADAMTS8 (ADAM metallopeptidase with thrombospondin type 1 motif 8)
- ADIPOR1 (adiponectin receptor 1)
- APMAP (adipocyte plasma membrane associated protein)
- ASMTL (acetylserotonin O-methyltransferase like)
- ASPN (asporin)
- ATP2B1 (ATPase plasma membrane Ca2+ transporting 1)
- ATXN1 (ataxin 1)
- ATXN10 (ataxin 10)
- BAHCC1 (BAH domain and coiled-coil containing 1)
- BNIP3 (BCL2 interacting protein 3)
- BOP1 (BOP1 ribosomal biogenesis factor)
- C5 (complement C5)
- CA14 (carbonic anhydrase 14)
- CCL25 (C-C motif chemokine ligand 25)
- CDADC1 (cytidine and dCMP deaminase domain containing 1)
- CDC5L (cell division cycle 5 like)
- CMAS (cytidine monophosphate N-acetylneuraminic acid synthetase)
- COA1 (cytochrome c oxidase assembly factor 1)
- COL4A1 (collagen type IV alpha 1 chain)
- COLQ (collagen like tail subunit of asymmetric acetylcholinesterase)
- COPS8 (COP9 signalosome subunit 8)
- CPNE6 (copine 6)
- CPOX (coproporphyrinogen oxidase)
- CTRB2 (chymotrypsinogen B2)
- CXCL8 (C-X-C motif chemokine ligand 8)
- CYP2R1 (cytochrome P450 family 2 subfamily R member 1)
- DBP (D-box binding PAR bZIP transcription factor)
- DTNA (dystrobrevin alpha)
- E2F2 (E2F transcription factor 2)
- EDA2R (ectodysplasin A2 receptor)
- EIF4EBP1 (eukaryotic translation initiation factor 4E binding protein 1)
- EPB41L1 (erythrocyte membrane protein band 4.1 like 1)
- ERG28 (ergosterol biosynthesis 28 homolog)
- ESR1 (estrogen receptor 1)
- FAIM (Fas apoptotic inhibitory molecule)
- FKBP1A (FKBP prolyl isomerase 1A)
- FOXC2 (forkhead box C2)
- G3BP1 (G3BP stress granule assembly factor 1)
- GADD45GIP1 (GADD45G interacting protein 1)
- GAPDH (glyceraldehyde-3-phosphate dehydrogenase)
- GNL3L (G protein nucleolar 3 like)
- HADH (hydroxyacyl-CoA dehydrogenase)
- HSPG2 (heparan sulfate proteoglycan 2)
- HTR3A (5-hydroxytryptamine receptor 3A)
- IGHM (immunoglobulin heavy constant mu)
- IQSEC3 (IQ motif and Sec7 domain ArfGEF 3)
- ITGA2B (integrin subunit alpha 2b)
- KAT7 (lysine acetyltransferase 7)
- KCNK15 (potassium two pore domain channel subfamily K member 15)
- KHDRBS3 (KH RNA binding domain containing, signal transduction associated 3)
- KLRC3 (killer cell lectin like receptor C3)
- KRT5 (keratin 5)
- LHCGR (luteinizing hormone/choriogonadotropin receptor)
- LMF1 (lipase maturation factor 1)
- MAU2 (MAU2 sister chromatid cohesion factor)
- MVB12B (multivesicular body subunit 12B)
- NAXD (NAD(P)HX dehydratase)
- NPAS2 (neuronal PAS domain protein 2)
- NPM1 (nucleophosmin 1)
- NR3C1 (nuclear receptor subfamily 3 group C member 1)
- NSUN6 (NOP2/Sun RNA methyltransferase 6)
- NUDT21 (nudix hydrolase 21)
- PEA15 (proliferation and apoptosis adaptor protein 15)
- PKLR (pyruvate kinase L/R)
- PLCE1 (phospholipase C epsilon 1)
- PLEC (plectin)
- PLXNA1 (plexin A1)
- PRY (PTPN13 like Y-linked)
- PTK2B (protein tyrosine kinase 2 beta)
- RERE (arginine-glutamic acid dipeptide repeats)
- RETSAT (retinol saturase)
- RFX1 (regulatory factor X1)
- RNASEH2A (ribonuclease H2 subunit A)
- SLC29A1 (solute carrier family 29 member 1 (Augustine blood group))
- SQLE (squalene epoxidase)
- TAF4 (TATA-box binding protein associated factor 4)
- TCP10L3 (t-complex 10 like 3 (pseudogene))
- TIMM8A (translocase of inner mitochondrial membrane 8A)
- TLE6 (TLE family member 6, subcortical maternal complex member)
- TRAPPC3 (trafficking protein particle complex subunit 3)
- TRIM13 (tripartite motif containing 13)

Down-regulated or lower (86):
- POP4 (POP4 ribonuclease P/MRP subunit)
- RAI14 (retinoic acid induced 14)
- SRC (SRC proto-oncogene, non-receptor tyrosine kinase)
- DHX29 (DExH-box helicase 29)
- CD320 (CD320 molecule)
- ALAS1 (5'-aminolevulinate synthase 1)
- FXR1 (FMR1 autosomal homolog 1)
- CD55 (CD55 molecule (Cromer blood group))
- EEF1D (eukaryotic translation elongation factor 1 delta)
- CMA1 (chymase 1)
- ANGEL2 (angel homolog 2)
- CCDC92 (coiled-coil domain containing 92)
- ASAP3 (ArfGAP with SH3 domain, ankyrin repeat and PH domain 3)
- YJU2 (YJU2 splicing factor homolog)
- MRPS16 (mitochondrial ribosomal protein S16)
- DENR (density regulated re-initiation and release factor)
- ZNF814 (zinc finger protein 814)
- PACSIN3 (protein kinase C and casein kinase substrate in neurons 3)
- PPAT (phosphoribosyl pyrophosphate amidotransferase)
- APRT (adenine phosphoribosyltransferase)
- APOE (apolipoprotein E)
- SLC5A6 (solute carrier family 5 member 6)
- DGKD (diacylglycerol kinase delta)
- ITGAE (integrin subunit alpha E)
- FAM222B (family with sequence similarity 222 member B)
- ETV5 (ETS variant transcription factor 5)
- B9D2 (B9 domain containing 2)
- BLCAP (BLCAP apoptosis inducing factor)
- ACOX1 (acyl-CoA oxidase 1)
- QTMAN (queuosine-tRNA mannosyltransferase)
- AAK1 (AP2 associated kinase 1)
- HLA-DMA (major histocompatibility complex, class II, DM alpha)
- CD7 (CD7 molecule)
- EVA1B (eva-1 homolog B)
- MAPKAPK5 (MAPK activated protein kinase 5)
- CSPG4 (chondroitin sulfate proteoglycan 4)
- NRIP1 (nuclear receptor interacting protein 1)
- BCLAF1 (BCL2 associated transcription factor 1)
- RAE1 (ribonucleic acid export 1)
- ARTN (artemin)
- ALDH4A1 (aldehyde dehydrogenase 4 family member A1)
- PSME2 (proteasome activator subunit 2)
- CHRNA4 (cholinergic receptor nicotinic alpha 4 subunit)
- ATP9A (ATPase phospholipid transporting 9A)
- SMARCA4 (SWI/SNF related BAF chromatin remodeling complex subunit ATPase 4)
- CHD8 (chromodomain helicase DNA binding protein 8)
- ARHGAP33 (Rho GTPase activating protein 33)
- NFATC4 (nuclear factor of activated T cells 4)
- MUC1 (mucin 1, cell surface associated)
- ZMYM2 (zinc finger MYM-type containing 2)
- PIGB (phosphatidylinositol glycan anchor biosynthesis class B)
- DNAH3 (dynein axonemal heavy chain 3)
- RNMT (RNA guanine-7 methyltransferase)
- AGRN (agrin)
- CAPN10 (calpain 10)
- NUP133 (nucleoporin 133)
- KRT10 (keratin 10)
- EIF3M (eukaryotic translation initiation factor 3 subunit M)
- RRN3 (RNA polymerase I transcription factor RRN3)
- CNR1 (cannabinoid receptor 1)
- DDAH1 (dimethylarginine dimethylaminohydrolase 1)
- ZNF862 (zinc finger protein 862)
- ATP8A1 (ATPase phospholipid transporting 8A1)
- ICA1 (islet cell autoantigen 1)
- IKBKE (inhibitor of nuclear factor kappa B kinase subunit epsilon)
- RBM48 (RNA binding motif protein 48)
- ZNF813 (zinc finger protein 813)
- ADO (2-aminoethanethiol dioxygenase)
- DNAJC22 (DnaJ heat shock protein family (Hsp40) member C22)
- AVEN (apoptosis and caspase activation inhibitor)
- ETFDH (electron transfer flavoprotein dehydrogenase)
- CYP3A4 (cytochrome P450 family 3 subfamily A member 4)
- FRS2 (fibroblast growth factor receptor substrate 2)
- CSNK2A1 (casein kinase 2 alpha 1)
- AP3D1 (adaptor related protein complex 3 subunit delta 1)
- C19orf53 (chromosome 19 open reading frame 53)
- FGFR2 (fibroblast growth factor receptor 2)
- ACYP2 (acylphosphatase 2)
- LINC01565 (long independently transcribed non-coding RNA 1565)
- KLHL20 (kelch like family member 20)
- ARFIP2 (ARF interacting protein 2)
- EML3 (EMAP like 3)
- IKBKB (inhibitor of nuclear factor kappa B kinase subunit beta)
- CPNE6 (copine 6)
- TEDC2 (tubulin epsilon and delta complex 2)
- CIB2 (calcium and integrin binding family member 2)
